amyotrophic lateral sclerosis DOID-332 mouse GSE10953 sample 681
Mus musculus, Enrichr library Disease Perturbations from GEO

Study: GSE10953
Set type: genes differentially expressed in disease samples or models against controls
Resource: http://www.ncbi.nlm.nih.gov/geo/

Up-regulated or higher (263):
1200015M12Rik, 2700079J08Rik, Abhd4, Actg1, Agt, Akr1a1, Aldh1a1, Aldoc, Ammecr1l, Ap2m1, Apbb1, Aplp1, Apod, Aqp4, Arfgap2, Arid2, Arpc2, Atad3a, Atp1b2, Atp5f1d, Atp6ap2, Atxn10, Aurkaip1, Bace1, BC094435,
Bicd2, Bscl2, C1qa, C1qb, C1qbp, C4b, Calr, Camta2, Cat, Ccl5, Ccnl1, Cd52, Cds2, Cfl1, Chac1, Chchd10, Chga, Ckb, Clasrp, Clptm1, Clu, Cndp2, Cnn3, Cnppd1, Commd9,
Cox4i1, Cox6a1, Cplx1, Cpsf1, Crlf2, Cryab, Csf1r, Ctsd, Ctss, Cttn, Cuedc2, Cxcl14, Cyb5r3, Dbi, Dbndd2, Ddit3, Ddx54, Dgkz, Dlgap4, Eid1, Eif3c, Elob, Elovl1, Erdr1x, Fau,
Fos, Fscn1, Fth1, Gaa, Gdpd5, Gfap, Gm11702, Gm12508, Gm13363, Gm3150, GM3601, Gm4076, Gm5805, Gm8225, Gnl2, Gpi1, Gpr137b-ps, Grina, Grn, Gsk3a, Gstp1, H2aj, Hapln2, Hax1, Hexa,
Hexb, Hspa8, Hspb1, Idh3g, Ina, Itgb5, Jund, Klf9, Klhdc3, Lamtor1, Laptm5, Lgals1, Lgals3, Lilrb4a, LOC100045848, LOC100503055, LOC100503721, Ltbp3, Ly86, Lyz1, Lyz2, Lzts2, Macrod1, Macroh2a1, Magi2,
Malat1, Man2c1, Mcl1, Mdh2, Meg3, Mib2, Miga2, Mink1, Mknk2, Mrpl28, Mrpl44, Mrpl52, Mrps34, Mt1, Mt2, Mybbp1a, Myh1, Myl12a, Myo9b, Myrf, Ncdn, Ndufa13, Ndufa2, Ndufb7, Ndufb9,
Ndufv1, Nfix, Npc2, Nrcam, Nsmf, Pabpn1, Pacsin2, Parp3, Pbxip1, Pcp4l1, Pdap1, Pfdn1, Pfdn6, Pgd, Phc2, Pink1, Pinx1, Pisd, Pkp4, Pofut2, Ppib, Ppp2r1a, Pqbp1, Prkar1b, Prnp,
Ptgds, Ptma, Ptpa, Pmp22, Rab40c, Rapgef3, Reep3, Rhoj, Rnaseh2c, Rnaset2a, Rp9, Rpl10a, Rpl13, Rpl13a, Rpl21, Rpl23, Rpl23a, Rpl24, Rpl28, Rpl31-ps12, Rpl36, Rpl37a, Rpl37rt, Rpl39, Rpl4,
Rpl7a, Rplp0, Rps11, Rps14, Rps17, Rps18-ps6, Rps29, Rps6ka1, Rpsa, Rtca, Rxrb, S100a10, Samm50, Sap30l, Sars1, Scpep1, Sdc4, Selenop, Selenow, Septin4, Serping1, Sf3b4, Spp1, Sh3bgrl3, Slc25a39,
Slc2a1, Slc3a2, Slc4a3, Slc66a1, Smarcd2, Smarcd3, Socs3, Sparc, Sptbn4, Srp19, Stmn4, Stx5a, Supt5, Syt11, Tcl1b3, Tecpr1, Tenm4, Tes3-ps, Timm44, Tnk2, Tom1, Tomm6, Tsc22d4, Tsks, Tyrobp,
Ubc, Uba52, Ubl3, Ubxn1, Uts2, Vamp3, Vim, Vipas39, Washc2, Yars1, Ybx1, Zfp30, Zfp622

Down-regulated or lower (337):
2410004B18Rik, Abcd3, Acat1, Acly, Actr3, Adh5, Ampd2, Aplnr, Appl2, Armcx2, Atp1b1, Atp5f1a, Atp5f1c, Atp5if1, Atp5mc3, Atp5me, Atp5mf, Atp5mk, Atp5pb, Atp5pd, Atp5pf, Atp6ap1, Atp6v0c, Atp6v0e, Atp6v1c1,
Atp6v1d, Atp6v1e1, Atp6v1g1, Baiap3, Basp1, Bcap31, Bnip3, Btbd10, C78339, Calca, Calcb, Calm2, Canx, Cct2, Cct3, Cct6a, Cct7, Cd200, Cd24a, Cdipt, Cdk2ap1, Chchd2, Chgb, Chmp4b, Chmp5,
Chodl, Chordc1, Clptm1l, Cnih1, Cops9, Cox17, Cox5a, Cox5b, Cox6b1, Cox6c, Cox7a2, Cox7a2l, Cox7c, Coxfa4, Cpe, Csnk1d, Dctn3, Dctn6, Ddx17, Degs1, Dennd5a, Dnajb1, Dnajb2, Dner, Doc2a,
Dpcd, Dpy30, Dync1i1, Dynll1, Dynll2, Edf1, Eef1a1, Eef1b2, Eef1g, Eif6, Elp2, Emc10, Enc1, Eno2, Ero1a, Extl2, Fbxw11, Fdft1, Fdx1, Fh1, Fhl1, Fkbp3, Fkbp8, Flot2, Fmod,
Fndc4, G3bp2, Galnt16, Gcsh, Glrx3, Cycs, Gm10268, Gm10335, Gm12191, Gm13430, Gm16374, GM19420, GM19558, Gm5526, Gm6788, Gm8203, Gm9790, Gprasp1, Gpx4, Gsn, H1f2, H2-Aa, H2az1, H2bc4, Hadh,
Hars1, Hcfc1r1, Hibadh, Hint1, Hnrnpdl, Hnrnpk, Hpcal1, Hprt1, Hspa4, Hspd1, Ier3, Impa1, Irx3, Iscu, Itm2c, Kifap3, Klc1, Klhdc2, Krtcap2, Lamp1, Lamtor5, Laptm4b, Ldhb, Limk1, LOC100504949,
Lsm14b, Luc7l3, Mapk10, Mapre2, Marchf6, Matr3, Mdh1, Mff, Mfsd6, Micos10, Mien1, Mllt11, Morf4l1, Morf4l1-ps1, Morf4l2, Mpc2, Pfn2, Mrfap1, Mrpl41, Myl12b, Nap1l2, Nap1l5, Naxd, Ndfip1, Ndn,
Ndrg4, Ndufa1, Ndufa3, Ndufa5, Ndufab1, Ndufb11, Ndufb3, Ndufb4, Ndufb5, Ndufb6, Ndufb8, Ndufc1, Ndufc2, Ndufs6, Ndufs7, Ndufv2, Nefh, Nefl, Nefm, Nkiras1, Nme2, Nop10, Nptn, Nrep, Nutf2-ps1,
Oaz1, Paip2, Pam16, Pcbp1, Pcbp3, Pcnp, Pcolce, Pcp4, Pdcd5, Pebp1, Peg3, Pgk1, Phyhipl, Pim3, Pak1, Plekhb1, Pltp, Plxdc1, Ppia, Ppp1cc, Ppp2ca, Prdx2, Prelid1, Mbp, Prkcb,
Prxl2b, Psma3, Psma5, Psmb4, Psmc2, Psmc4, Psmd14, Pttg1, Pygb, Qdpr, Rab5if, Rab6b, Ran, Rasgrf1, Rbbp4, Rbbp7, Rcan2, Rcn2, Resp18, Rheb, Rims2, Rnf157, Rnf187, Romo1, Rpl10,
Rpl15, Rpl17-ps9, Rpl19, Rpl22l1, Rpl27, Rpl3, Rpl34, Rpl35a, Rpl38, Rpl9, Rpn1, Rpp21, Rps21, Rps27a, Rps27rt, Rps28, Rps3, Rps7, Rps9, Rtn3, Rtn4, Rtraf, Sacm1l, Sar1b, Sdf2,
Sdha, Sdhb, Sec11c, Serpinb1b, Serpinb6a, Slc12a5, Slc25a3, Slc25a4, Slc6a1, Smim26, Smim48, Snap25, Snap47, Snrpe, Snx17, Snx3, Acat2, Sparcl1, Spin1, Srp14, Stmn1, Stmn3, Stx1a, Sucla2, Sumo1,
Tac1, Taf9-ps, Tbca, Tbcb, Tceal9, Tesc, Thy1, Timm23, Tkt, Tma7, Tmed2, Tmsb10, Tmx2, Tprg1l, Trp53bp1, Tsc22d1, Tspyl4, Tuba1a, Tuba1b, Tuba4a, Tubb2a, Tubb2b, Txn1, Uba2, Ubac1,
Ubb-ps, Ube2e2, Uqcc2, Uqcr11, Uqcrb, Uqcrc2, Vdac1, Vdac3, Vps4b, Wasl, Ywhab, Ywhaq
